ethinyl estradiol oryzias latipes gpl16266 gse44859 chdir
Homo sapiens, Enrichr library Drug Perturbations from GEO 2014

Study: GSE44859
Set type: genes differentially expressed after treatment with a drug or compound
Resource: http://www.ncbi.nlm.nih.gov/geo/

Up-regulated or higher (214):
SCT, LRPAP1, CRTC1, IH, PSMC3IP, OLFR516, GM10859, FBXO4, INTS13, LYST, FYTTD1, ARGE, SPRR2C, DOCK10, EPS15, OS06G0542200, SEMA3C, CASZ1, TSACC, MAPK8IP1, SSPN, JAG2, SMAD3, PLXNC1, APLP2,
COG4, EXOSC3, SPARC, ANCE-5, FMNL2, NDN, PKIA, IGFBP5, CSGB, BRD3, MAPK1IP1L, USP30, TYMP, 2700062C07RIK, 1700093J21RIK, KLHL22, FKBP1A, POMP, PDIA6, OS03G0347500, GOLGA4, DCN, EFHB, USP42, VPS50,
TARBP1, PDPK1, TNNI1, PPIE, HNRNPUL1, ENO1, CG1583, BAG1, TIMM8B, METTL9, RMND1, OS10G0347000, CALHM2, IGSF8, TIGD7, DRD3, USH2A, ZFP84, 1700012G19RIK, UNC13B, CG7881, DENND4C, MAF, MRGPRX3, GM2042,
ZFP473, HGF, SLC26A10P, ELAVL2, PTPN4, TDRD6, SGCB, 1810073G14RIK, NECAB2, GPC3, PTGR1, ZNRF2, CG3328, HS3ST3B1, 4933436I20RIK, DNAJA2, CDH23, GOLT1A, OS01G0665300, COG3, MGLL, EEF1A2, DOP1A, TRMT61A, TFAP2C,
ZMYND8, NGEF, OAF3, IRF5, HIF1A, GFKVGP3, LONP2, FGF20, TCHP, KCNK6, 4833408C14RIK, TGFBI, GTF2A1, LPP, PRSS35, TAF9, TECR, RGD1310180, PPM1B, RARS1, XRCC6, CABS1, DDC, GRK3, EBI3,
OXR1, VMN1R227, RBM22, WDHD1, TLE5, OLFR514, RUBCNL, POU3F4, CDK15, MAN1C1, A130013F12RIK, SLITRK5, SPAG6, PRO0471, 1600014C23RIK, LCN4, LOC728288, DNAJB2, ERLIN1, PMS2P4, PPP6R2, INSR, UBOX5, CCK, DDX20,
LOC401320, TRAIP, RFC2, PRDX3, ARL5B, KCNN1, GCK, TTR, SBNO2, 1700003E24RIK, CYP2G1P, PMM2, CORO1A, DSTYK, SH2D4A, SLC25A16, AGRN, ACVR1, CHST9, KMT2D, PLA2G1B, APOD, ANXA1, ZNF740, DNTTIP2,
PRKD3, NAA10, STX6, GALNT13, HBQ1B, ANK2, 1810006J02RIK, NAPEPLD, ZKSCAN1, CG7874, CXCL10, SUMO2, PRL2C3, LOC665506, TBPL1, OS11G0672700, FZD1, NAP1L1, WSB2, MYBL1, DNAJB7, TIE1, KERA, TBL1X, REST,
5830482F20RIK, NDST1, ZFP275, ARFIP2, ITGB6, RCA1, INTS1, RABAC1, MED21, TRMT10A, CAPN12, MEGF11, OS10G0580300, KLHDC4

Down-regulated or lower (241):
NPY4R 0610037L13RIK HELLS TLR2 IKZF3 CCDC34 POLR3D CDK2 MT1X ARMC2 PLCB4 TCEAL4 OS02G0690500 CG16728 SLC6A19 CYP11B1 PFN1 SUPT20H ACTN3 LOC439949 OS02G0682600 MMS19 SVIL RPLJ CA13
HMG20B_PREDICTED CSTF3 GIT2 MAP4K1 MALAT1 CUBN AAR2 GMPPA GALNT4 SEC22B NTSR2 STY4449 AFDN IL5 RNF217-AS1 OS12G0529900 TIGD5 AFF1 CEP152 VPS29 RBP7 DLX5 1110003F10RIK APOE CG31451
TSHZ1 PAK3 PLAA SLC48A1 KLHL27 NCOA2 SPEN UTP4 CAP2 CFAP97 ASPM R3HDM1 PLA2G1B CD59B TACSTD2 1700010D01RIK ABCB6 FN1 F2RL1 MYH15 OS09G0103700 ZMYM4 UROS PIEZO1 CENPU
TEX21 3300002I08RIK CANX LIG4 CBLN2 LGI3 SLL0359 CREG1 ITPRID2 DMAP1 NDUFAB1 GIPC1 APH1B TEC PML39 RAC2 TLK1 ZNF207 TWIST1 COL8A1 2510017J16RIK WSB1 PLPP1 STOM RB1
BIM1 B4GALT1 CDX2 CDK7 SOCS5 SEPTIN6 OS03G0848700 ESD OS03G0833200 NDUFA1 MOV10L1 NCOA5 RPUSD1 KCNQ2 KRT8 PRL8A8 MAP2K7 LOC646708 ATAD3A CALB2 AMBRA1 FLNC DSC1 CD3D EFNA1
GUCA2A STRN4 CDKN3 AKAP4 TCOF1 C79407 CG32262 TTYH2 KLRC3 SOX6 BICDL1 OS07G0285700 NREP GNG7 GABARAPL1 MACF1 RPL7A GMPR EIF4B PEX16 MTBP IGFBP4 NDUFA2 RBCR SIAH2
SLC25A17 KLK4 ACE2 ARGG NF1 CBR4 LAMB2 MAF NEB AKR1C2 BAG2 TTC39D SHISA5 PDXK CXADR TBL3 D11WSU173E LRRC75B SKIL DNAJA3 SHROOM2 OS03G0611700 GMFB B3GAT1 CEP112
LIME1 2610028L16RIK ALDH6A1 UPK1B VCAN RNF216 SLR0145 C9orf72 L(2)05714 HSP90AA1 GTF2IRD1 KCNIP4 PLAG1 OS12G0443700 SLC22A7 HMGA1 1110067D22RIK DKC1 YEGT PPDA DNAJB2 UBE2E2 RPL5 BRD2 LOC221814
UBC 4930437M23RIK LTV1 ZBTB10 P4HTM SQSTM1 MAPRE1 4930526A20RIK EGLN3 PTK6 CD40 CCL22 GJC2 EPN2 4930570C03RIK KDM6B MRPL4 SMARCC2 LOC100505622 DUSP7 PRL8A2 MED18 MPP7 ADPGK CDC37
MOS1 POGZ ERAL1 C330019G07RIK BBOF1 DOCK4 DMGDH PCDH19 LOC292069 PDPR LOC153684 CAR15 SLL1946 RANGAP1 TMEM41B DMPK
